Organism: Homo sapiens
Source: Enrichr library FANTOM6 lncRNA KD DEGs
Set type: genes differentially expressed after knockdown, knockout, mutation or overexpression of the named gene
Resource: https://fantom.gsc.riken.jp/6/

Up-regulated or higher (12):
- PRRT1 (proline rich transmembrane protein 1)
- RASL12 (RAS like family 12)
- RASL11A (RAS like family 11 member A)
- TXLNB (taxilin beta)
- C1R (complement C1r)
- IL27RA (interleukin 27 receptor subunit alpha)
- BBS12 (Bardet-Biedl syndrome 12)
- DEPP1 (DEPP autophagy regulator 1)
- SERPING1 (serpin family G member 1)
- LCA5L (lebercilin LCA5 like)
- URB1-DT (URB1 divergent transcript)
- THG1L (tRNA-histidine guanylyltransferase 1 like)

Down-regulated or lower (76):
SCUBE3, TIMP3, S100A4, SLC7A5, SNPH, XYLT2, TRIB3, STK40, RAB7A, ERLIN2, COL13A1, MAN2C1, ZNF337, CHCHD6, LOX, MARCHF4, DOP1B, H4C11, TRAF3, CCDC144BP, OXTR, UHRF2, CTPS2, HNRNPD-DT, ARHGAP22,
ITPRIP, NAF1, SYNJ2, RBMS3, TMSB15B, OPA1, ARRDC4, ADCK5, RAPH1, GRP, PEPD, ENDOD1, NACC2, CDKN2D, FOXRED1, RPL10P16, TAGLN, HYCC1, BRF1, LINC01372, CDC25A, SMURF2, DFFA, TNS3, KCNE4,
SNORD48, DEF8, LINC00106, P3H2, PDE1C, PELI2, CENATAC, ALDH4A1, LYRM4, MRC2, PCDHGA6, SFRP1, MED27, SNHG32, LONP1, SDF2L1, COL18A1, PARVB, RBM26, ANO8, ATP13A2, RIC8B, MICALL2, CBS, MEGF8,
SEMA7A

Gene set: RP11-660L16.2-ASO_G0254682_06-DEGs
